# CPC001 HA1E 24H-y 134-10.0

Organism: Homo sapiens
Source: Enrichr library LINCS L1000 Chem Pert
Set type: genes differentially expressed after treatment with a drug or compound
Resource: https://clue.io/

Up-regulated or higher (106):
- ABCC3 (ATP binding cassette subfamily C member 3)
- ABI2 (abl interactor 2)
- ACOX1 (acyl-CoA oxidase 1)
- ADD3 (adducin 3)
- ALDH1L1 (aldehyde dehydrogenase 1 family member L1)
- ANAPC5 (anaphase promoting complex subunit 5)
- ANKMY1 (ankyrin repeat and MYND domain containing 1)
- APOE (apolipoprotein E)
- ARHGAP28 (Rho GTPase activating protein 28)
- ARHGAP33 (Rho GTPase activating protein 33)
- ARIH1 (ariadne RBR E3 ubiquitin protein ligase 1)
- ASGR2 (asialoglycoprotein receptor 2)
- ATP6V0E1 (ATPase H+ transporting V0 subunit e1)
- BATF (basic leucine zipper ATF-like transcription factor)
- C2orf68 (chromosome 2 open reading frame 68)
- CA12 (carbonic anhydrase 12)
- CACNA1D (calcium voltage-gated channel subunit alpha1 D)
- CACYBP (calcyclin binding protein)
- CBFA2T2 (CBFA2/RUNX1 partner transcriptional co-repressor 2)
- CCDC144A (coiled-coil domain containing 144A)
- CCL8 (C-C motif chemokine ligand 8)
- CDC45 (cell division cycle 45)
- CDK2 (cyclin dependent kinase 2)
- CDK2AP1 (cyclin dependent kinase 2 associated protein 1)
- CDK4 (cyclin dependent kinase 4)
- CDS2 (CDP-diacylglycerol synthase 2)
- CFAP45 (cilia and flagella associated protein 45)
- CHMP2B (charged multivesicular body protein 2B)
- CHRDL1 (chordin like 1)
- CHRND (cholinergic receptor nicotinic delta subunit)
- CIAPIN1 (cytokine induced apoptosis inhibitor 1)
- CIZ1 (CDKN1A interacting zinc finger protein 1)
- CLASP2 (cytoplasmic linker associated protein 2)
- CLCN7 (Cl-/H+ antiporter 7)
- CLPX (caseinolytic mitochondrial matrix peptidase chaperone subunit X)
- CLTA (clathrin light chain A)
- CMPK1 (cytidine/uridine monophosphate kinase 1)
- COL1A1 (collagen type I alpha 1 chain)
- COX7A2 (cytochrome c oxidase subunit 7A2)
- CRB1 (crumbs cell polarity complex component 1)
- CRISP3 (cysteine rich secretory protein 3)
- CRK (CRK proto-oncogene, adaptor protein)
- CTF1 (cardiotrophin 1)
- DDX18 (DEAD-box helicase 18)
- DLGAP1 (DLG associated protein 1)
- DLGAP4 (DLG associated protein 4)
- DNAJC9 (DnaJ heat shock protein family (Hsp40) member C9)
- DPT (dermatopontin)
- DSG2 (desmoglein 2)
- DSP (desmoplakin)
- DSTNP2 (DSTN pseudogene 2)
- DTL (denticleless E3 ubiquitin protein ligase adapter)
- ELAVL1 (ELAV like RNA binding protein 1)
- ELP4 (elongator acetyltransferase complex subunit 4)
- EP400 (E1A binding protein p400)
- EPRS1 (glutamyl-prolyl-tRNA synthetase 1)
- ERBB3 (erb-b2 receptor tyrosine kinase 3)
- ETS2 (ETS proto-oncogene 2, transcription factor)
- FERMT2 (FERM domain containing kindlin 2)
- FOXD3 (forkhead box D3)
- FRS2 (fibroblast growth factor receptor substrate 2)
- FZD9 (frizzled class receptor 9)
- G3BP2 (G3BP stress granule assembly factor 2)
- GHR (growth hormone receptor)
- GMNN (geminin DNA replication inhibitor)
- GNB5 (G protein subunit beta 5)
- GPR12 (G protein-coupled receptor 12)
- GRM1 (glutamate metabotropic receptor 1)
- GTF2E2 (general transcription factor IIE subunit 2)
- HBB (hemoglobin subunit beta)
- HCCS (holocytochrome c synthase)
- HFE (homeostatic iron regulator)
- HMGXB4 (HMG-box containing 4)
- HTR5A (5-hydroxytryptamine receptor 5A)
- HUS1 (HUS1 checkpoint clamp component)
- IMPG1 (interphotoreceptor matrix proteoglycan 1)
- IPPK (inositol-pentakisphosphate 2-kinase)
- ITGB5 (integrin subunit beta 5)
- ITGB6 (integrin subunit beta 6)
- KCNMA1 (potassium calcium-activated channel subfamily M alpha 1)
- KLHL27 (kelch like family member 27)
- LOX (lysyl oxidase)
- MSH6 (mutS homolog 6)
- NAXD (NAD(P)HX dehydratase)
- NOTCH1 (notch receptor 1)
- NR0B1 (nuclear receptor subfamily 0 group B member 1)
- NR0B2 (nuclear receptor subfamily 0 group B member 2)
- NR4A3 (nuclear receptor subfamily 4 group A member 3)
- PLA2G2E (phospholipase A2 group IIE)
- PLPBP (pyridoxal phosphate binding protein)
- PLPP1 (phospholipid phosphatase 1)
- PLS1 (plastin 1)
- PMAIP1 (phorbol-12-myristate-13-acetate-induced protein 1)
- PTK2B (protein tyrosine kinase 2 beta)
- PTPRF (protein tyrosine phosphatase receptor type F)
- RPL39L (ribosomal protein L39 like)
- RRAGA (Ras related GTP binding A)
- SMC1A (structural maintenance of chromosomes 1A)
- STK10 (serine/threonine kinase 10)
- TCTA (T cell leukemia translocation altered)
- TM2D3 (TM2 domain containing 3)
- TRIM13 (tripartite motif containing 13)
- TRIM2 (tripartite motif containing 2)
- UBR7 (ubiquitin protein ligase E3 component n-recognin 7)
- XPNPEP3 (X-prolyl aminopeptidase 3)
- ZNF329 (zinc finger protein 329)

Down-regulated or lower (63):
ADAM3A, ADRB3, AIF1, AKR1C1, AKT1, ANKRA2, AP3D1, ARFRP1, ARHGAP26, ARID5B, ASIC2, ATP7A, BRD4, CALM1, CAPN1, CATSPERG, CAV1, CD80, CDC14A, CDKN2D, CEP85, CETN2, CFLAR, CHD7, CLSTN1,
CTBP2, CTDP1, CTR9, DDX49, DDX6, DNAJC6, EIF3M, EVA1B, FMO2, GATA3, GMIP, GPX3, GTSE1, HEMK1, HMGCS1, ISL1, KCTD5, MIR9-1HG, NEU2, NOLC1, NOP14-AS1, NPRL3, PPP1R14B, PRKACA, PTGDR,
PTGDR2, RALGDS, RBPMS, REX1BD, RGS2, RNMT, SLC5A6, SYK, TSKU, UBE3B, URI1, XBP1, YJU2
